Set: KM-03472SC
Species: Homo sapiens
Database: Enrichr library LINCS L1000 Chem Pert Consensus Sigs
Set type: genes differentially expressed after treatment with a drug or compound
Resource: https://maayanlab.cloud/sigcom-lincs/#/Download

Up-regulated or higher (246):
ABLIM1, ACAA1, ACD, ACSM3, ADAM8, ADD3, ADGRG6, ADH1C, AHCY, AKR1B10, AKR1C1, AKR1C2, AKR1C3, ALDH5A1, ALDH8A1, AMOTL2, ANXA1, AQP3, ATG3, BASP1, BDH2, BIN1, BLNK, BPHL, C1R,
C7, C9, CAST, CCDC198, CCL5, CDCA4, CDH1, CDK14, CDS1, CEACAM7, CFI, CHST15, CIAO3, CLIC3, COG2, COL21A1, COL3A1, COL5A1, CORO1A, CRELD2, CRKL, CRP, CSGALNACT1, CST7, CXCL6,
CYP1A1, CYP24A1, CYP3A5, CYP4F3, DCPH1, DENND1B, DIO1, DIO2, DKK1, DNAJA1, DNAJB1, DNAJC12, DNM1, DSP, DUSP2, DUSP5, ECM1, EDN3, EEF1D, EGR2, EIF3E, EIF3L, EIF4A2, EIF4B, EIF5,
ELF3, ELF4, EZR, FABP1, FAIM, FCN1, FERMT1, FGFR3, FOSL1, FRAT2, FTH1, FZD5, GAD1, GAPDH, GBA3, GCLC, GCLM, GDI2, GPRC5A, GPX2, GRAMD1C, GRB14, GSTT1, GZMA, HABP2,
HBB, HGD, HMGCS2, HMOX1, HOPX, HPGD, HSP90AA1, HSPA12A, HSPA1A, HSPA6, HSPA8, HSPD1, HSPH1, HTATIP2, ID1, ID4, IGF1, IGFBP4, IGFBP5, JARID2, KCNJ15, KCNJ16, KCTD12, KLF4, KLRB1,
KRT13, KRT6A, LAMB1, LDHB, LIMCH1, LRIG1, LRP4, LUM, LYRM4, MAFB, MAN1C1, MANSC1, MARCKS, MATN2, MB, MCL1, MECOM, MMP1, MMP7, MPDZ, MPO, MSLN, MT1F, MYLIP, MYO6,
MYOM2, NEDD9, NKG7, NKX2-2, NPAS2, NR2F2, NT5E, PABPC3, PAH, PANK2, PBLD, PBX1, PCNA, PCSK1N, PDE4D, PDGFRA, PGAM1, PHLDA1, PLBD1, PLEKHA5, PLOD2, PLP2, PLPP3, PLXNB2, PPIF,
PQBP1, PRKCQ, PRR13, PTCH1, PTGDS, PTGER4, PTPRK, PUF60, QPCT, RIDA, RIN2, RNF167, RPIA, RPS4Y1, RRP8, S100A8, S100A9, S100P, SCRIB, SCUBE2, SDC1, SDF2L1, SEMA4C, SERPINB5, SERPINE2,
SERPINI1, SIK1, SLC14A1, SLC22A4, SLC2A3, SOCS2, SORBS2, SORL1, SPART, SPRR3, SPRY2, SRGN, STEAP1, STK38, STOM, STX1A, TACSTD2, TALDO1, TBX3, TBXA2R, TCEAL1, TCF21, TGM2, THBD, TIMM17B,
TJP2, TMEM176B, TOB1, TRIM16, TSPAN12, TUBB2A, TXNDC9, UGDH, UGT2B15, UPK1B, UQCRB, VAMP8, VCL, VIM, VPS28, WFDC1, WNT5A, WWTR1, ZCCHC24, ZFAND1, ZNF239

Down-regulated or lower (248):
FKBP5, IKZF1, XYLT1, SLC43A3, COCH, ASNS, HSPA13, DPM3, TBC1D9B, GNPTAB, INHBA, RCAN1, CCDC86, ARPP19, ANO3, RBP4, SCGB2A2, SNX10, CDC20, CASP3, SCG2, PRPH, SHOX2, GLUL, AP3S1,
MMD, RAPGEF5, IGFBP2, STAM, ACTB, SLCO3A1, STC1, SCD, TFF1, AZGP1, RPS6KA2, ACSL1, MAGEB2, DUSP10, PRSS8, TLR2, CCNB2, EIF5A, GAS6, SOX11, ATP10B, MEIS2, MYB, PLVAP, SFRP1,
ZWILCH, DHCR7, PDCD6IP, MAGEA3, CAVIN3, CNPY3, CLDND1, ARMCX1, PDZK1IP1, MAGEA12, PNMA2, GDE1, SIGLEC1, LAP3, ADGRF5, FAR2, CLU, FDFT1, AK1, ACLY, BTG3, SH3BP4, LSM5, RUFY3, NBL1,
KIF5B, HLA-DQA1, FILIP1L, SMAD1, NDUFC1, STK39, ZNF264, CHPT1, ALOX15B, PBK, PANK3, ATP2B1, CPM, SERTAD2, TCF4, APBB2, SLC39A6, RGS5, SIAH2, MGP, PRC1, COXFA4L2, SLC16A6, FKBP1B, MSMO1,
POSTN, ALDH2, SIX3, FMO2, TENM3, CDKN3, ANKRD10, PDPN, NMU, LAMP2, HSD17B7, UBE2S, RPS6KA3, TUBG1, DCK, MCTP1, LOX, ANGPTL2, SLC2A6, CYP51A1, ZNF586, BACH1, GLRX, CA12, APOLD1,
TMEM164, SLC7A1, PAFAH1B1, SLC12A2, RARRES1, TNFSF4, STAT5A, NUPR1, UBE2M, ADIPOQ, CNN3, NOTCH3, PRSS3, LRRC41, FLT1, EPHB6, MAGEA6, CLTB, CX3CL1, TEX10, AIM2, ASS1, TMEM158, VPS13C, ARCN1,
OSBPL8, KLK5, RAP1GDS1, TMSB15A, TECR, ATP2A3, ST14, ZNF652, CAB39, SCGB1D2, HMGCS1, MAN1A1, CHI3L1, FTO, SERPING1, CEP170, PSME4, CD44, STXBP2, DPYSL2, RIMS3, FADS1, PRKX, TNFRSF21, GNB1,
FADS2, SOCS5, NCK1, DCT, IFITM3, DERA, CREBZF, CD55, DNPEP, CASP2, TF, SPEN, COPG1, CSNK1A1, SOD2, SPTSSA, KBTBD2, RC3H2, ANO1, MDM2, SLC16A1, HACD2, DHCR24, BCL7B, IDI1,
EMP3, LSS, GAB2, SH3TC1, SLC39A8, PIEZO2, BSG, CHAC1, CRABP2, PCGF3, ZNF331, RAD51C, CLDN5, APLP2, NREP, MCOLN1, DHX40, ICAM1, NR2F6, AKR7A2, SC5D, RGS3, CCL20, CYB5B, GMPS,
CDK2AP1, TM7SF2, FABP5, XAF1, ZBTB18, NT5DC2, NETO2, SORT1, AEBP1, CCDC92, CYB561, TPM4, NPY, BEX1, TAGLN, THBS2, CCP110, TCF12, CRYBG3, FDPS, SQLE, SINHCAF, AAMDC
